Gene set: CPC006 PC3 24H-piplartine-10.0
Species: Homo sapiens
Database: Enrichr library LINCS L1000 Chem Pert
Set type: genes differentially expressed after treatment with a drug or compound
Resource: https://clue.io/

Up-regulated or higher (204):
OXSR1, AP1S1, APOO, KRTAP9-9, GUCA1B, CEACAM21, MARCHF6, CT62, CLP1, PWP1, AMZ2, AK2, CASQ1, ESR1, SORBS3, CCND2, TAF4, CYP46A1, ITGA4, ERG, ADCYAP1, FGF23, ACAN, TFAP2A, VWA7,
ARID1A, AQP1, DYNLT1, MPIG6B, FAM53C, RNGTT, HDGFL3, ASIC2, AMT, CDHR1, CNTN1, AASS, ANGEL2, DDX28, DICER1, JPT2, CILP, DDT, HLTF, KSR1, DERA, RFC5, CSF3R, CTBP1, CD81,
DAP, HEBP1, COX16, AP2S1, ALDOB, EGFR, DYNC1LI1, LOXL3, COPZ2, VCAM1, PAK2, CASKIN2, RNF34, CD44, LOXL1, BAP1, CA6, TWF2, DLEU2, RAD51C, UBQLN2, HSPH1, C2orf68, DPM2, NREP,
CFH, ERGIC3, ATP6V1E1, HIGD2A, DBH, AP3S2, ADORA1, ADAM11, HIGD1B, CRKL, CETN1, APPBP2, INVS, TAF1A, PKP3, EXOSC7, CCL25, HADHA, C11orf71, PTK2B, ATP5F1D, EIF4E2, RAD50, EXOSC5, HINT1,
HLA-C, BCAN, F13B, PPP3CA, CDH15, ANKRD12, CDC25B, TOMM70, GPR107, CDC42EP1, ASB4, BBX, CCND3, LAP3, ANXA11, TBC1D9B, ADH5, APOE, HEG1, ANGPTL2, IGHM, GYG2, ACAP1, CHI3L1, ARL6IP1,
AKAP8L, NUSAP1, ZNF148, KLHL26, CCKBR, CYP2R1, PMM2, ARG2, MELK, PRCP, BTD, TBXA2R, CASP1, EDEM3, SLC35F6, PAGR1, CACNA1D, POU5F1P4, TMEM97, P4HA2, AKAP9, CCDC59, PTGES, C5, EPOR,
HNRNPDL, IRS4, RER1, HCG4B, DPT, CLN3, ERLIN1, ARHGEF6, EDDM3B, ATG13, NRL, EP300, HSP90B1, CCNA2, DGKG, SPACA9, ANKRA2, FUT1, UBE2C, DSN1, ZNF586, ANP32A, GCFC2, MAPK1IP1L, PSIP1,
REX1BD, DSG2, ADAM23, CDC42, UBTD1, CACNA1B, BSPRY, TAF1D, P4HTM, FOSL2, ADRA2C, ANKRD17, AKR1B1, RABL6, CBX3, HNF4G, CLEC11A, DNAI2, CNTNAP2, POLD4, CORIN, ANXA4, FBL, HTATSF1, REG1CP,
EDA, FKBP4, FOXC2, GAPDH

Down-regulated or lower (221):
AASDHPPT, ABHD17A, ABHD6, ACOX1, ACRV1, ACSBG1, ACTB, ADAM5, ADAR, ADCY9, ADK, AFF1, AJAP1, AKT1, ALAD, ALDOB, ALG12, ALMS1, ALOX5, ALPG, ALPL, AMACR, AMD1, AMH, ANAPC5,
ANKHD1, ANXA2P3, AP1M2, AP2B1, ARHGAP33, ASB4, ATF1, ATN1, ATP2B1, ATP5MG, ATXN7L1, AURKA, AXIN1, B4GALT1, B4GALT4, BAHCC1, BAIAP2, BCAR3, BCKDHB, BCLAF1, BLMH, BMP7, BNIP3, BRD4, BTG2,
BTN3A1, C2, C2CD2, CACNB1, CACNB2, CACNG2, CALD1, CALM1, CAPN2, CARD10, CASK, CASP10, CD164, CD209, CD24, CD40, CD47, CD52, CD80, CD84, CDC14B, CDC16, CDK5RAP3, CDKL3, CDKN1C,
CDKN2D, CEP85, CERS2, CES3, CFAP410, CHL1, CHST5, CHST7, CLDN18, CLEC5A, CLINT1, CNOT7, CNTNAP1, COPE, COX7A2, CPNE6, CPOX, CROCCP3, CRYL1, CSF1, CSTF1, CTAG2, CTSE, CTTN, CXCR6,
CYB5R4, CYP17A1, DCAF6, DDX43, DECR2, DEGS1, DIMT1, DLEC1, DLX5, DMPK, DNASE2, DRG1, DTX2, DUSP3, DVL2, EFNA4, EIF1, ELF4, EPB41L1, EPB41L2, ERBB2, ERVMER34-1, ESD, ETF1, FASTKD2,
FBXO11, FBXO22, FCER2, FCGR2C, FEM1B, FERMT2, FHL1, FLJ21369, FOXG1, FPR1, FXYD6, FXYD7, FYN, FZD1, GABPB1-IT1, GABRP, GAPDH, GAR1, GART, GAS2L1, GFI1B, GGA3, GLCE, GNA14, GNAI1,
GOLPH3, GPD2, GPR161, GPRASP3, GRB14, GRK3, GRM4, GUF1, H2BC8, HACD3, HBB, HESX1, HFE, HNRNPH3, HNRNPL, HR44, HS6ST1, ID4, IGF2R, IGFALS, IGFBP6, IHH, IKBKB, INTS3, ITGA8,
ITSN2, JADE2, KAZN, KCNK15, KIF22, KYAT3, LHCGR, LRRC41, LSR, MCFD2, MYBL2, MYL9, NAV2, NISCH, NR2F6, NRAS, NTRK3, NUP133, OGFOD3, OR2B2, PAICS, PCM1, PHC1, PIP4K2A, POLR2K,
PPFIBP2, PPIA, PRKACA, PSME1, PSMG1, PTK2, RAB5IF, RETREG2, RPS6KA1, RRN3, RUVBL1, SCRN1, SHC1, TACC2, TARBP1, TAS2R13, TGFBR2, TMEM106C, TOX4, TRAPPC6A, TRIM2
